Set: CRCGN016_MCF10A.WT.HP_24H:L12
Species: Homo sapiens
Database: Harmonizome dataset Carcinogenome Chemical Perturbation Carcinogenicity Signatures
Description: disulfiram 11.09 um perturbation at 24 h in MCF10A.WT.HP (Carcinogenome)
Set type: small molecule perturbation
Association: gene-small molecule perturbation associations by differential expression of gene following small molecule perturbation
Measurement: gene expression by L1000 assay

Increased expression (9):
KLHL21 ST3GAL5 UGDH HSD17B11 CGRRF1 BMP4 VAPB SATB1 PDIA5

Decreased expression (13):
- S100A8 (S100 calcium binding protein A8)
- FPGS (folylpolyglutamate synthase)
- RBM34 (RNA binding motif protein 34)
- TRAP1 (TNF receptor associated protein 1)
- CIAPIN1 (cytokine induced apoptosis inhibitor 1)
- MAP4K4 (mitogen-activated protein kinase kinase kinase kinase 4)
- MYLK3 (myosin light chain kinase 3)
- PPEF2 (protein phosphatase with EF-hand domain 2)
- ZNF528 (zinc finger protein 528)
- RAMP2 (receptor activity modifying protein 2)
- DLX6 (distal-less homeobox 6)
- ZNF480 (zinc finger protein 480)
- FAIM (Fas apoptotic inhibitory molecule)
